Organism: Homo sapiens
Source: Enrichr library L1000 Kinase and GPCR Perturbations
Set type: genes differentially expressed after knockdown, knockout, mutation or overexpression of the named gene
Resource: https://clue.io/

Up-regulated or higher (300):
AANAT, ABCA12, ACAP2, ACTL7B, ADAM30, ADAM3A, ADAMTS2, ADISSP, ADPRH, AGBL3, AKAP13, AKT3, ALG5, ALLC, AMBRA1, AMELX, ANKLE2, ARAF, ARHGEF15, ARR3, ARSB, ASIC3, ASTE1, ATP8B1, ATPAF2,
ATXN3L, AURKC, BTN2A3P, BTRC, C2orf42, CASD1, CAV3, CCDC7, CCT8L2, CCZ1, CD36, CD40LG, CDC14B, CDH7, CDKL5, CEACAM3, CEACAM4, CERNA1, CFAP46, CFLAR, CHRM4, CHRNB2, CHRNB4, CHRND, CLCA2,
CLDN17, CLEC16A, CLOCK, CLXN, CMKLR2, CNTN2, COPE, COQ7, CROCC, CYLC2, DAPP1, DELEC1, DIP2A, DLST, DPP6, DPY19L1P1, DRD3, DTX3, DUSP26, DYM, DZIP1, EDF1, EMD, EML3, EPB41L5,
EPHA4, EPHB6, ERP44, ESPN, ESR2, ESRRB, EVI5, EXOSC8, FAM106A, FBXW12, FLJ42627, FOXI1, FRYL, FSCN2, GCM2, GDF5, GNL3LP1, GOLGA8G, GOLIM4, GPR143, GPR4, GPR87, GPRIN2, GREB1L, GUCY2D,
H2BC5, HBBP1, HCRTR1, HDAC6, HNRNPAB, HNRNPH1, HNRNPK, HOXB5, HOXD9, HR44, HRH3, HSPB1, IL12RB1, IL16, IL33R, IP6K1, ITPKC, ITSN1, JRK, KCNH4, KEL, KIF1A, KIF25-AS1, KLF6, KLHL12,
KLK10, KLK13, LARP7, LDAH, LENEP, LGALS2, LHFPL6, LOC100130741, LRIT1, LRP3, LRRC3, MAGED1, MAGED2, MAGI1, MAK16, MAP2K5, MAP4K1, MAPK8, MARCKS, MAST2, MEPE, MFSD11, MIIP, MMADHC, MRPS12,
MYCN, MYOM2, MZT2B, N4BP1, NADSYN1, NCOA6, NDST1, NEO1, NFATC2IP, NKX2-5, NLRP3, NME8, NR2F6, NR6A1, NRCAM, NTRK3, NUP214, NXF3, OGA, OR12D2, OR2F1, OR2F2, OR7E19P, P2RX6, PADI4,
PAK1, PAPOLB, PCDHA5, PCDHGA9, PCNX2, PDE6G, PEG10, PHAF1, PHKA1, PHLDA3, PHLPP2, PHOX2A, PKM, PLCB2, PLTP, POMT1, POU3F3, PPY, PRDM10, PRF1, PRMT2, PRPH2, PRR11, PRR34, PSG4,
PSKH1, PSMD4, PSME3IP1, PSORS1C2, PTBP2, PTGDR, RAB35, RAB9BP1, RAD21L1, RAMP3, RARB, RASA4, RBM22, RECK, RHD, RNF122, RPH3AL, RPL23AP32, RPS15, RPS3, RRM1, S1PR1, S1PR2, SELL, SEMA7A,
SGF29, SGPL1, SH2D3C, SKIC3, SLC13A4, SLC30A10, SLC4A10, SLC66A3, SLC7A11, SLC9A5, SLIT1, SMIM7, SPMAP2, SPTLC2, SRSF1, STX8, SUGP1, SYCE1L, SYT12, SYT2, TADA3, TAF7L, TAS2R14, TBC1D12, TBC1D19,
TBC1D8B, TCP11L1, TEX12, TEX13B, TEX261, TFCP2, TGM4, THBD, TLX1, TMBIM1, TMBIM4, TMEM74B, TMUB2, TNFSF12, TNNI2, TPP2, TRADD, TRIM58, TRIP6, TSNAXIP1, TUBGCP2, U2AF1, UBQLN4, UCP1, UFSP2,
ULK2, UMPS, USH2A, VAC14, VAX2, VENTX, VENTXP1, VPS45, ZBTB20, ZFP2, ZIC4, ZNF160, ZNF200, ZNF211, ZNF253, ZNF335, ZNF410, ZNF442, ZNF492, ZNF506, ZNF571, ZNF674, ZNF721, ZNF821, ZNF839

Down-regulated or lower (300):
PRR3, GET3, CACNG5, TBX1, NDC80, XRCC4, OR3A2, KCNC4, DOC2B, LDLRAD4, NKX2-1, CSNK1G1, CCL21, CDC42EP2, ZBTB48, MOBP, SCN2B, LLGL1, SLC25A16, ZSCAN2, TRIM33, C13ORF41, H4C8, WDR26, NSL1,
CADM4, COX17, VPS26C, GPR32, TRBC2, CEPT1, ADGRF5, PIKFYVE, OLFM1, VSX1, LRP1B, PANX1, LINC00328, PRKACA, CEP63, NEK1, GMNN, OSTM1, SYT5, CEP72, SUV39H2, VPS39, CFAP298, PRLR, SPHK2,
IL1RAPL1, SNHG20, MRPS18B, LOC440792, RAB27B, GIPR, WDFY3, CACYBP, HDAC7, EIF3J, ATP8A2, ATP6V1F, DNAJB12, RABIF, TMEM126B, MAP6D1, DCTN2, HTR3B, DMD, PHKG2, AKAP6, ADAP1, PGP, RPS6, TNK2,
NGRN, PRB3, CNGB1, CHST11, ATP12A, HIPK1, CCDC28B, GGA2, ERC2-IT1, ZFR, GZMA, PBX2, TOP3A, BAGE, SDAD1, TMCO6, SLC35E2B, GUF1, CRYBA4, ATXN3, C3orf36, PRRG2, ICMT, NOS2, POU3F4,
PDS5A, MAPK14, CIAO1, PRKY, PHLPP1, TAAR3P, C9orf40, CD33, FOXM1, MAGOH, ADAMTSL2, CASQ1, RBM48, OGG1, MUTYH, SLC39A8, LAMA1, LOC100134713, PCBD1, TEDAR, IDS, KLHDC2, PDIA5, GSK3B, MACO1,
DPH5, COPS8, WDR55, LIAS, XIAP, PTTG2, RAD54L, C2CD2L, BRWD1, C21orf91, LPCAT3, GTF3C3, PATZ1, RRN3, MXRA8, BOK, CYP2E1, AAAS, NCLN, HSPB6, MAP4K2, SERPINA10, SUOX, ABCC6, CNGB3,
BRIX1, GTF2F2, MCM6, NIF3L1, PHLDA2, H1-2, CSDE1, TMEM238L, ALDOA, DSCC1, ST14, DEFB126, POMGNT1, CHRNA4, MEA1, CTDSP2, PIK3CB, AOC2, FAM184A, ABCC9, BCL9, PLAA, PEX10, ZBTB7C, NT5DC3,
AFG2B, PIK3R2, JPH3, ABT1, UBXN7, KLRB1, FOXJ1, LNPEP, TGFA, HTR6, MYH15, MYH9, PDX1, KRT85, PCGF1, METTL16, PAH, HS6ST1, FOXRED2, STK4, TIMM23, CFHR2, SIRT5, DUS1L, GTF2E2,
WASF1, C19orf53, GABRA2, CX3CL1, HNRNPA3, ADCY1, CAMK4, CT55, CD3E, IDH3G, ANTKMT, PLA2G3, ESPL1, SNRPC, CA5A, MCFD2, TDP2, DGCR11, GJB1, ABI1, GABARAP, PHF24, ENTPD2, AVPR2, DHX35,
PLA2G12A, GPR137, DPF3, NUDT3, APOC4, FOXA2, TRPM2, SNAPC5, BCCIP, PRMT8, INTS12, SLC27A5, PRPF18, IL17RC, PAPPA2, ETV4, UBE2L3, PXN, TMEM258, RPP30, NR2C2, LOC100294145, CACNA1F, MFSD6, LOC57399,
KIF5A, GATA2, GNAS, NSMCE4A, MTO1, HACD3, PDK4, TGOLN2, MEG3, EEF1AKMT3, CDKN2D, NFYA, NOL6, PPIH, SUMO1, FKRP, CMAS, GORASP2, TTR, POLR1G, FGF8, RNLS, ELMO2, ZPR1P1, MOSPD3,
THNSL1, ZNF174, PRR13, NUP54, RUNX1, IER2, MTR, TRAIP, ASMT, LHX6, BID, PEX12, HAND2, KCNC3, SIGLEC8, L2HGDH, ATN1, KCNC2, RFC5, GSK3A, SLC25A40, ATP6V1D, CHMP5, PDE6D, AIFM1

Set: KCNK2 knockdown 96h HCC515
